Set: MMRN1
Species: Homo sapiens
Database: Harmonizome dataset LINCS L1000 CMAP CRISPR Knockout Consensus Signatures
Description: multimerin 1. Multimerin is a massive, soluble protein found in platelets and in the endothelium of blood vessels. It is comprised of subunits linked by interchain disulfide bonds to form large, variably sized homomultimers. Multimerin is a factor V/Va-binding protein and may function as a carrier protein for platelet factor V. It may also have functions as an extracellular matrix or adhesive protein. Recently, patients with an unusual autosomal-dominant bleeding disorder (factor V Quebec) were found to have a deficiency of platelet multimerin. [provided by RefSeq, Jul 2008] (NCBI Entrez Gene Database, 22915)
Link: https://ncbi.nlm.nih.gov/gene/22915
Set type: gene perturbation
Association: gene-gene associations by differential expression of gene A following perturbation of gene B
Measurement: gene expression by L1000 assay

Increased expression (249):
S100P SYNGR3 LYZ SSBP2 HS2ST1 MAGEA3 IFI27 PLCB1 HOXB7 CAMK2N1 SMC1A QPRT INAVA DKK1 COG7 MAGEA12 RNASET2 S100A7 CTSC AKAP8 TPM4 PIP5K1B CLTB CDH3 CSRP3
DMD MAL LCN2 NELL2 BCAT1 LRRN3 SLC4A1 SLC6A14 AQP3 PEG3 CSTA ACTG2 FGF13 ERAP2 PDZK1IP1 ITGA6 GPC3 COL15A1 GUCY2C ARHGEF3 ITK GBP2 NID1 MUC5AC RSL1D1
IGF2BP3 HSPD1 CCNB1IP1 GYPC IFRD2 TNFSF10 PUDP ARHGAP15 IFI16 IL32 BST2 HOPX SNX10 NHERF1 C7 ALDH18A1 CALB1 ACTA2 CLEC2B GNS DHRS2 PCSK1N ENTPD1 SLC6A8 AKAP12
GSTM3 FZD6 UQCRC2 PLLP TMX4 GZMA ADCY3 F2RL1 RGS4 ZNF652 IQGAP2 MYO1C ACAA1 ANXA3 RNF167 LMO2 WIF1 GCH1 RRM2 SRP72 VWF GPI HEPH DLK1 RRS1
GAD1 GPR171 EIF2S3 PDZD2 LAPTM4B ATF3 SRC CADM1 PHLDA1 ACOT7 ISG15 PIGP BRCA1 TMED3 SLC16A1 ASAP1 TNIP1 CA2 H2AC25 KDM6A CX3CL1 RPN2 ATP6V0B FILIP1L HLA-DRB1
RAP1B VLDLR PLBD1 SNAP23 DEFB1 KRT13 FABP6 ZNF185 RBMS1 WASHC4 KIF2C TFPI EIF2S2 NDN FEZ1 CASP4 CEACAM6 PRKCH HSD11B2 SPRR3 CCNG1 MX2 KYAT3 L1CAM ABCG2
TFRC ME2 HBB HSPA8 AKR1B10 DHRS3 TNFAIP3 TCTA ELF1 VNN1 ITPR1 CHAC1 RIOX2 TMPRSS4 XIC FLNA SAMD9 KYNU STOM FMO1 HOXB6 CARHSP1 CTSS ACP1 COL4A5
CNN2 RMND1 SPATS2L COL3A1 B3GNT2 TGFBR2 STATH CST3 TIMM9 EIF2AK3 CCL14 ELL2 PRF1 PIP4K2A S100A9 SNHG32 PRAME SULT1A1 DAZAP2 SKAP2 PITX1 TNFSF4 PRMT5 MGAM IL2RB
LARP1 MOAP1 CPD TCN1 CDC42 MVP CANX APOBEC3A MYRF EDN3 GCNT3 PSAT1 CTSH AK4 SEMA3B ST13 ELAVL1 PPM1H VAMP5 CSGALNACT1 PRSS21 SELENOP CHST11 NLRP2 DONSON
LZTS3 GALNT12 MICB NFATC3 SIRPG IL6ST SP140L DHRS9 AIM2 POLR2I PUM2 HERC5 PRB1 TCF21 ITM2A OXA1L COCH SPRR2B NIBAN1 TFDP1 ATIC CNPPD1 SH3GLB1 PIP4K2C

Decreased expression (247):
FIS1, MAP7, ZBTB18, EIF1AY, JCHAIN, KDM5D, APOD, RRAGA, NOTCH2NLA, TIMM22, BASP1, ZDHHC6, TFF3, WDR7, ZBTB20, SCGB1D2, CHI3L1, AZGP1, ADIRF, COPS7A, MMP1, DDX3Y, LPAR1, TPSAB1, SERPINE2,
PEG10, PITX3, MBL2, GAS6, CNOT7, PDLIM3, PTK2B, SLC39A6, DSP, CTBP2, AKR1C3, TPD52, GAL, PTP4A3, DDAH1, SCGB2A2, PDE4DIP, CDC20, ENPP1, SRD5A1, SPON2, SCAF4, SLC26A2, MLPH, PDLIM5,
DKFZP586I1420, PLAAT3, MYB, TMEM158, ALDH7A1, PLIN2, OLFM4, PTPRD, SKP2, HTRA1, SIRT3, IPO13, CYB5A, ENO3, GPX1, VIM, TNC, MYBPC1, RUFY3, HMGB3, PRPF4, VAMP1, TPM2, IGFBP6, PCK1,
PFN2, RPS4Y1, GAS1, NNMT, S100A4, HMGB1, TNFAIP6, DEGS1, AMACR, CD9, LGR5, FSTL1, FASN, SERPINF1, TNNT1, IRS2, KLHL41, TMSB15A, ZSCAN18, INSM1, MPC2, NAV2, CFB, AXL, TRIO,
APMAP, DPYSL2, EMP3, SMAD7, ELN, KCNS3, MB, AGAP1, PTP4A2, CPSF4, ARHGAP22, ATP5MF, KIAA0930, LONP2, TFPI2, EFHD1, GREM1, HPGDS, LDOC1, TTN, CP, PDGFRL, RTN2, COMP, EML3,
AMIGO2, CYP2C8, TIMP3, DCT, NECTIN3, OLFML2A, CUX2, GBE1, ELOVL5, ZNF22, ITGBL1, LYN, ST18, CLGN, IGFBP4, LIMCH1, PLXND1, FMO3, ASS1, CKM, PSD3, MZB1, LEPR, TSPO, KIF5B,
NEAT1, BNIP3, SLC16A6, PHLDA2, UGT2B4, SLC38A4, AKR1C1, ADH1C, RAPSN, ZNF586, TTC39A, VAV3, SIGLEC15, TNNT3, PON1, CX3CR1, LRIG1, ALDH8A1, PFKM, NDRG2, LGALS1, SNRNP70, ARHGEF10, TCF7L1, DNAJB14,
RBFOX2, RBX1, HMG20B, SKIC2, GLA, AHNAK, EHD2, MYBL1, RND3, ECI2, CCZ1B, POLR2L, USP9Y, GRIA2, ASPN, PMEL, LECT2, ARHGAP29, MACROD1, PTGS2, ESR1, PCLAF, CAPG, SLC1A3, CRABP2,
TOB1, AKR1B1, FKBP11, CLDN3, PDHX, CXCL5, IGFBP2, PLEC, PID1, TNNI2, MAGED1, ITIH1, HSD11B1, EFNB2, TRAPPC6A, CYP2B6, TSPAN12, MYOM2, SLC75A1, CCND1, MT1E, ADH1A, NOL3, PLAAT4, LPXN,
RNASE1, PTN, EHF, PLA2G7, TMEM176B, COL6A2, NOTCH2, HELLS, TAPBP, GAPDH, DUSP5, NOTCH1, ANGPTL2, TOX3, C6, EPHB3, GADD45A, ATP1A2, PHGDH, NAT1, IRX5, ABCC4
